Organism: Homo sapiens
Source: Enrichr library LINCS L1000 Chem Pert
Set type: genes differentially expressed after treatment with a drug or compound
Resource: https://clue.io/

Up-regulated or higher (66):
ADA, ADCY1, ADH5, AKAP13, ARID4B, ATP2A3, ATP6V0A1, BICD2, BRD3OS, CACYBP, CAD, CALY, CAPRIN1, CAST, CCDC144A, CCR1, CDC20, CLU, COL11A1, CRISP1, CTTN, DDX31, DEFB1, DKK3, DSG2,
DTNA, DUSP22, ESR1, ETF1, ETV2, FGFR4, FRMPD4, FYN, GABPB1, GAPDH, GHR, GTPBP8, GYG2, HAVCR1, HTR5A, IGF1R, IL17RB, IL22RA1, IL27RA, IMPG1, INVS, IPO9, ITGB5, ITGB6, KBTBD11,
KCNK5, KIF17, KLF9, KNL1, MARS1, MSH6, NAXD, PARM1, PECR, PLS1, PRPF18, SASH3, TATDN2, TGM2, ZNF821, ZNF83

Down-regulated or lower (13):
- AGL (amylo-alpha-1,6-glucosidase and 4-alpha-glucanotransferase)
- ATP2B4 (ATPase plasma membrane Ca2+ transporting 4)
- BEND5 (BEN domain containing 5)
- CDK16 (cyclin dependent kinase 16)
- DAXX (death domain associated protein)
- DNAJC4 (DnaJ heat shock protein family (Hsp40) member C4)
- DUSP4 (dual specificity phosphatase 4)
- GFI1B (growth factor independent 1B transcriptional repressor)
- GNAS (GNAS complex locus)
- GOLGB1 (golgin B1)
- KIF18B (kinesin family member 18B)
- PTPRK (protein tyrosine phosphatase receptor type K)
- WASHC3 (WASH complex subunit 3)

Gene set: CPC019 MCF7 24H-BRD-K73945663-10.0
